Gene list: LJP006 HA1E 24H-AZD-8055-0.37
Species: Homo sapiens
Database: Enrichr library LINCS L1000 Chem Pert
Set type: genes differentially expressed after treatment with a drug or compound
Resource: https://clue.io/

Up-regulated or higher (82):
- ABCA1 (ATP binding cassette subfamily A member 1)
- ADRB2 (adrenoceptor beta 2)
- ANXA4 (annexin A4)
- ARID5B (AT-rich interaction domain 5B)
- ATP9A (ATPase phospholipid transporting 9A)
- CAMLG (calcium modulating ligand)
- CCDC85B (coiled-coil domain containing 85B)
- CD44 (CD44 molecule (IN blood group))
- CEP68 (centrosomal protein 68)
- CHI3L1 (chitinase 3 like 1)
- CPM (carboxypeptidase M)
- CREBL2 (cAMP responsive element binding protein like 2)
- CRIP1 (cysteine rich protein 1)
- CSNK2A2 (casein kinase 2 alpha 2)
- DAPK1 (death associated protein kinase 1)
- DEPP1 (DEPP autophagy regulator 1)
- DSP (desmoplakin)
- DUSP1 (dual specificity phosphatase 1)
- EDN1 (endothelin 1)
- EEF2 (eukaryotic translation elongation factor 2)
- EIF3L (eukaryotic translation initiation factor 3 subunit L)
- EIF4B (eukaryotic translation initiation factor 4B)
- EPB41L4B (erythrocyte membrane protein band 4.1 like 4B)
- EPCAM (epithelial cell adhesion molecule)
- EPS8 (EGFR pathway substrate 8, signaling adaptor)
- ETHE1 (ETHE1 persulfide dioxygenase)
- FCGRT (Fc gamma receptor and transporter)
- FEZ1 (fasciculation and elongation protein zeta 1)
- FOXG1 (forkhead box G1)
- FOXN3 (forkhead box N3)
- GALC (galactosylceramidase)
- GDF15 (growth differentiation factor 15)
- GPNMB (glycoprotein nmb)
- GPX4 (glutathione peroxidase 4)
- H2AC25 (H2A clustered histone 25)
- HMGA2 (high mobility group AT-hook 2)
- HOOK2 (hook microtubule tethering protein 2)
- HSD17B2 (hydroxysteroid 17-beta dehydrogenase 2)
- ID4 (inhibitor of DNA binding 4)
- IMPDH2 (inosine monophosphate dehydrogenase 2)
- IPO7 (importin 7)
- IRS2 (insulin receptor substrate 2)
- ITGB4 (integrin subunit beta 4)
- KCNJ2 (potassium inwardly rectifying channel subfamily J member 2)
- KDM5D (lysine demethylase 5D)
- LETMD1 (LETM1 domain containing 1)
- MAFF (MAF bZIP transcription factor F)
- MAN1C1 (mannosidase alpha class 1C member 1)
- ME3 (malic enzyme 3)
- NETO2 (neuropilin and tolloid like 2)
- NOP53 (NOP53 ribosome biogenesis factor)
- NPDC1 (neural proliferation, differentiation and control 1)
- NPIPA1 (nuclear pore complex interacting protein family member A1)
- OSBPL1A (oxysterol binding protein like 1A)
- PHC1 (polyhomeotic homolog 1)
- PLCB4 (phospholipase C beta 4)
- POSTN (periostin)
- PSIP1 (PC4 and SRSF1 interacting protein 1)
- RAB40B (RAB40B, member RAS oncogene family)
- RAD23A (RAD23 nucleotide excision repair protein A)
- REG1A (regenerating family member 1 alpha)
- RFNG (RFNG O-fucosylpeptide 3-beta-N-acetylglucosaminyltransferase)
- RPL36 (ribosomal protein L36)
- RPS14P3 (ribosomal protein S14 pseudogene 3)
- RPS6KA5 (ribosomal protein S6 kinase A5)
- SFRP4 (secreted frizzled related protein 4)
- SLC25A6 (solute carrier family 25 member 6)
- SNCA (synuclein alpha)
- SNHG32 (small nucleolar RNA host gene 32)
- SPATA20 (spermatogenesis associated 20)
- SQSTM1 (sequestosome 1)
- SULF1 (sulfatase 1)
- SYNE2 (spectrin repeat containing nuclear envelope protein 2)
- TCEA2 (transcription elongation factor A2)
- TMSB15A (thymosin beta 15A)
- TWIST1 (twist family bHLH transcription factor 1)
- VAT1 (vesicle amine transport 1)
- VPS51 (VPS51 subunit of GARP complex)
- WDR13 (WD repeat domain 13)
- YBX3 (Y-box binding protein 3)
- ZNF83 (zinc finger protein 83)
- ZNF91 (zinc finger protein 91)

Down-regulated or lower (113):
- PON2 (paraoxonase 2)
- RHCG (Rh family C glycoprotein)
- PGK1 (phosphoglycerate kinase 1)
- CKAP4 (cytoskeleton associated protein 4)
- UCHL1 (ubiquitin C-terminal hydrolase L1)
- SUB1 (SUB1 regulator of transcription)
- PLOD2 (procollagen-lysine,2-oxoglutarate 5-dioxygenase 2)
- PCTP (phosphatidylcholine transfer protein)
- H2BC12 (H2B clustered histone 12)
- KRT4 (keratin 4)
- IGFBP5 (insulin like growth factor binding protein 5)
- GSTM3 (glutathione S-transferase mu 3)
- PDIA6 (protein disulfide isomerase family A member 6)
- DBI (diazepam binding inhibitor, acyl-CoA binding protein)
- TMEM14A (transmembrane protein 14A)
- SCARB1 (scavenger receptor class B member 1)
- SERPINE2 (serpin family E member 2)
- PEG10 (paternally expressed 10)
- TARS1 (threonyl-tRNA synthetase 1)
- HERPUD1 (homocysteine inducible ER protein with ubiquitin like domain 1)
- DHCR7 (7-dehydrocholesterol reductase)
- FADS2 (fatty acid desaturase 2)
- ANXA6 (annexin A6)
- EMP3 (epithelial membrane protein 3 (MAM blood group))
- PSPH (phosphoserine phosphatase)
- BAG2 (BAG cochaperone 2)
- CD58 (CD58 molecule)
- COL5A1 (collagen type V alpha 1 chain)
- UCHL3 (ubiquitin C-terminal hydrolase L3)
- TFRC (transferrin receptor)
- HMGCR (3-hydroxy-3-methylglutaryl-CoA reductase)
- MATN2 (matrilin 2)
- PAH (phenylalanine hydroxylase)
- HMGCS1 (3-hydroxy-3-methylglutaryl-CoA synthase 1)
- SDF2L1 (stromal cell derived factor 2 like 1)
- HIGD1A (HIG1 hypoxia inducible domain family member 1A)
- IGFBP2 (insulin like growth factor binding protein 2)
- MGP (matrix Gla protein)
- PPP1R3C (protein phosphatase 1 regulatory subunit 3C)
- SEC22B (SEC22 homolog B, vesicle trafficking protein)
- CCL2 (C-C motif chemokine ligand 2)
- CD59 (CD59 molecule (CD59 blood group))
- SLPI (secretory leukocyte peptidase inhibitor)
- SLC19A2 (solute carrier family 19 member 2)
- QPRT (quinolinate phosphoribosyltransferase)
- CYP51A1 (cytochrome P450 family 51 subfamily A member 1)
- TUBA4A (tubulin alpha 4a)
- INSIG1 (insulin induced gene 1)
- IDI1 (isopentenyl-diphosphate delta isomerase 1)
- S100A10 (S100 calcium binding protein A10)
- FAM162A (family with sequence similarity 162 member A)
- MAGT1 (magnesium transporter 1)
- ITPR1 (inositol 1,4,5-trisphosphate receptor type 1)
- ANXA2P2 (annexin A2 pseudogene 2)
- MAL (mal, T cell differentiation protein (MAL blood group))
- COL1A1 (collagen type I alpha 1 chain)
- GPC3 (glypican 3)
- ADI1 (acireductone dioxygenase 1)
- AKR1B10 (aldo-keto reductase family 1 member B10)
- ARF4 (ARF GTPase 4)
- P4HA2 (prolyl 4-hydroxylase subunit alpha 2)
- NAT1 (N-acetyltransferase 1)
- NHERF1 (NHERF family PDZ scaffold protein 1)
- TNC (tenascin C)
- MSMO1 (methylsterol monooxygenase 1)
- CTSC (cathepsin C)
- ATP6V0E1 (ATPase H+ transporting V0 subunit e1)
- MLLT11 (MLLT11 transcription factor 7 cofactor)
- GLIPR1 (GLI pathogenesis related 1)
- ELOVL6 (ELOVL fatty acid elongase 6)
- RCAN1 (regulator of calcineurin 1)
- HSPA5 (heat shock protein family A (Hsp70) member 5)
- XBP1 (X-box binding protein 1)
- TSLIG3A (tRNA splicing ligase complex subunit 3A)
- PPIF (peptidylprolyl isomerase F)
- CLU (clusterin)
- CHST15 (carbohydrate sulfotransferase 15)
- SCD (stearoyl-CoA desaturase)
- MALL (mal, T cell differentiation protein like)
- GCLM (glutamate-cysteine ligase modifier subunit)
- TDO2 (tryptophan 2,3-dioxygenase)
- SRPRB (SRP receptor subunit beta)
- DDIT4 (DNA damage inducible transcript 4)
- DHCR24 (24-dehydrocholesterol reductase)
- YWHAB (tyrosine 3-monooxygenase/tryptophan 5-monooxygenase activation protein beta)
- SLC16A3 (solute carrier family 16 member 3)
- EMP2 (epithelial membrane protein 2)
- ABAT (4-aminobutyrate aminotransferase)
- SSR1 (signal sequence receptor subunit 1)
- DNAJC12 (DnaJ heat shock protein family (Hsp40) member C12)
- ME1 (malic enzyme 1)
- HP (haptoglobin)
- TIMM17A (translocase of inner mitochondrial membrane 17A)
- SQLE (squalene epoxidase)
- SC5D (sterol-C5-desaturase)
- ALDOC (aldolase, fructose-bisphosphate C)
- LDLR (low density lipoprotein receptor)
- CA12 (carbonic anhydrase 12)
- ATP6V1D (ATPase H+ transporting V1 subunit D)
- BNIP3 (BCL2 interacting protein 3)
- RPL26L1 (ribosomal protein L26 like 1)
- KDELR2 (KDEL endoplasmic reticulum protein retention receptor 2)
- ADGRG1 (adhesion G protein-coupled receptor G1)
- PHGDH (phosphoglycerate dehydrogenase)
- OPN3 (opsin 3)
- CKS2 (CDC28 protein kinase regulatory subunit 2)
- SYNCRIP (synaptotagmin binding cytoplasmic RNA interacting protein)
- CFI (complement factor I)
- RDH11 (retinol dehydrogenase 11)
- RAB5IF (RAB5 interacting factor)
- LEF1 (lymphoid enhancer binding factor 1)
- NEFL (neurofilament light chain)
- PSAT1 (phosphoserine aminotransferase 1)
